Symmetric Arginine Dimethylation Type GSE141645 1
Homo sapiens, Enrichr library RNAseq Automatic GEO Signatures Human

Study: GSE141645
Set type: genes differentially expressed between conditions of a GEO RNA-seq study

Up-regulated or higher (250):
IL7R, MBTD1, TNRC6C, BCL11B, CDC42SE1, SORL1, ZBTB20, EPC1, ARHGAP4, HERC2P9, SARAF, SMURF2, EPC2, FCSK, RSAD1, DMTF1, AP000347.2, FCMR, IL11RA, SNRNP70, TUBGCP6, CRTC1, NSUN5P1, BCL9L, PCSK5,
PHF1, RABL2A, ANKRD49, TADA2B, SUN2, ZBTB4, GPATCH8, SIGIRR, MRNIP, ANKMY1, INPP4A, IL24, MEGF9, SBDSP1, LRCH4, ZBTB37, NAIP, RASAL3, PINK1, CAPS, ZNF783, ZXDB, HECA, PARP6, ABCA7,
ITFG2, COQ10A, HSD17B11, SH2B1, PBXIP1, EEIG1, WWP1, LDLRAP1, ZFP36L2, NR3C2, NOL4L, KLF12, JMJD7-PLA2G4B, DNAJB13, ANAPC2, CIRBP, EP400, DPEP2, CUBN, RBL2, SETD2, SLC25A45, BIN2, RNF44, TIGD1,
PI4KA, PLCL2, VIPR1, RASA3, FAM193B, HERC1, POU6F1, NR1D2, TECPR1, KIDINS220, SLC26A11, UBL3, MAPKAPK5, SECISBP2, NOSIP, ZDHHC2, RASGRP2, KDM5D, MED13L, TEPSIN, ZXDC, LY9, ZBTB40, MYO15B, ARHGEF18,
TNFRSF25, TCF7, AKTIP, USP34, ASAH1, LTBP3, LAIR1, MCF2L, TMC6, BLTP1, MYSM1, KLF3, C3orf62, RIMKLB, LTO1, CDC42BPG, LINS1, IFFO1, RP4-800G7.2, ATP6V1G1, ITGA6, VSIR, MDM4, ZNF652, RP11-517P14.7,
DUSP1, CHD6, ZNF775, SIN3B, SGSM2, RPL30, YPEL2, BRD10, PCSK7, SLC39A13, FOXO3, CRTC3, MYLIP, TLE5, HLA-E, FNBP4, NRIP2, DIS3L2, KLF2, AMY2B, SNRK, RCAN3, PBX2, EPB41L4A, TBC1D10C,
RIPOR2, CTB-133G6.1, KANSL1, TSC22D3, ANKRD13D, SZT2, RP11-701H24.9, DYRK2, TOM1L2, TMC8, RAB11FIP2, TXLNGY, PYROXD2, ATG16L1, EIF4A2, MAML2, PHC3, VAMP2, CYTH1, ABTB1, DNAJB1, DENND6A, TRAPPC10, CTD-2207O23.3, SLC4A5,
UBXN11, PPP1R2, DRC2, MEGF6, SLC7A6, PILRB, TSC2, MBTPS1, THRA, UBAP1L, CDC25B, STK38, ARHGAP45, LIMK2, ITPKB, PLXDC1, REV1, CAPRIN2, FGD3, NBPF19, PDE7A, POFUT2, ATP9B, AP000769.1, ZNF792,
ATP8B2, PNPLA2, ZNF276, ZRANB1, ZMAT1, ZNF862, PIK3IP1, PYGM, DMAP1, MXD4, DCHS1, CTC1, ARRDC2, DENND1C, GABPB2, CCDC66, TRABD2A, PCNX2, NBPF12, CREBBP, IDUA, HEBP2, HNRNPDL, CCDC57, ATM,
DDX5, VMAC, AC241585.1, ZFAND2B, CAPN10, ZZEF1, CCNL2, GON4L, MOAP1, TXNIP, RP11-124L9.2, OXNAD1, TMEM63A, FBXW4, PHF12, SFSWAP, PLEKHM1P1, NLRP1, TSHZ1, RPS27, SKI, CA5B, GALT, MLLT6, BBS2

Down-regulated or lower (250):
CEP55 PCLAF ECT2 EED CENPN SHMT2 HK2 MCM4 BLM ALDOA TOMM34 TRIM59 DARS1 ATAD2 MCM5 HMMR NCAPG2 CKAP5 FANCI SUCLA2 POLE2 YWHAE IRF8 STIL UHRF1
SLC16A1 CDK1 CENPO CPSF3 WARS1 CCDC47 MTCH2 MCM8 SGO2 BUB1B MCM7 RFC3 BNIP3 SPAG5 SHCBP1 TYMS NUP155 RFWD3 NUP107 GINS4 IARS1 NUP37 SKA1 FANCG PLK4
CLTC MSH6 VDAC1 INTS13 DSN1 STIP1 MAD2L2 TIMELESS KIF20B ENO1 SKA3 CORO1C RAD54L GTSE1 CAPZA1 FBXO5 BUB1 SMC2 NCAPD2 CHEK1 TXN ARHGAP11A PKM NSD2 HELLS
PRIM2 GART TRAIP KIF11 MAPKAPK3 NDC80 BARD1 LMNB2 IFI16 WDHD1 ETS2 PRC1 MTHFD1 PSMA2 SRP54 RPL22L1 CCNA2 MAD2L1 HSPD1 EGR3 ORC6 CHCHD2 H2AZ1 UBE2T CDC6
CDC45 PLK1 C4orf46 RPRD1B BRCA1 LMNB1 SLFN11 EBP SMC1A STMN1 RFC2 TUBA1B POLQ YWHAH GPN3 CIP2A POMP TXNDC17 IL2RA AK2 TFRC CDCA8 ACSL4 DARS2 TMPO
KIF14 FDPS PTPN7 AK4 RDX RAN RACGAP1 BMAL2 GSTO1 ZWINT GMNN RRM1 CKAP2 CDCA7 ZNF367 SLC43A3 CHAF1B RAD54B KIF15 PSMA6 CDKN3 CENPE PSMD14 NUF2 CDCA5
KNL1 PSMA1 RNASEH2A CTNNAL1 PGK1 XRCC2 TCF19 SFXN1 RAD51 SCD MTHFD2 HPRT1 EZH2 E2F1 DEPDC1B CENPH TPI1 LMAN1 PRDX3 MMS22L CENPU EXO1 NUSAP1 DCAF7 RRM2
ALAS1 RPA3 GLO1 RFC5 RAB11FIP1 HMGB2 SLC7A5 RMI2 PDIA6 POLD3 LDHA KNSTRN PGAM1 MCM3 MLEC IDH2 PAICS NCAPG GPI RFC4 DUT MCM2 CDCA3 SMC4 UNG
CKS2 SRPK1 KNTC1 COX5A MFAP1 GAPDH MRPL17 CKS1B DONSON SQLE MCM6 FEN1 PCNA NASP DNA2 TUBG1 YWHAG C9orf40 CDK2 MTFR2 WDR76 NOP10 PTTG1 GNG5 IMPDH2
GINS2 PARPBP ORC1 CCNB1 DSCC1 UBE2S CENPI FOXM1 KIFC1 CDC7 SLC1A5 ERCC6L CHAF1A MED20 TOP2A LRRC42 TUBA1C DBF4 CCT8 SASS6 NEMP1 CDCA4 TUBB MCM10 POC1A
